# Trajectories Kidney Injury Progression GSE126805 2

Organism: Homo sapiens
Source: Enrichr library RNAseq Automatic GEO Signatures Human
Set type: genes differentially expressed between conditions of a GEO RNA-seq study

Up-regulated or higher (250):
ADM, ADPRM, ANKRD37, ANXA1, APOLD1, AREG, ARL4A, ARL5B, ASTE1, ATF3, ATF4, B3GNT5, BAG3, BCL10, BCL6, BHLHE40, BMS1P4, BRD2, BTG2, C11orf96, C9orf72, CASP3, CCDC174, CCDC59, CCL2,
CCL3, CCL4, CCL4L2, CCN1, CCNL1, CCT6A2P, CD69, CD83, CDKN1A, CDKN2AIP, CEBPB, CEBPD, CFAP20, CH25H, CHMP1B, CHORDC1, CIMAP1C, CITED2, CKS2, CLDN14, CLDN4, CLK1, CLK4, COX19, CSRNP1,
CWC25, CXCL2, CXCL3, CXCL8, DCUN1D3, DDIT3, DDX5, DEDD2, DEPP1, DNAJA1, DNAJA4, DNAJB1, DNAJB4, DNAJC27, DUSP1, DUSP10, DUSP2, DUSP5, DUSP6, DUSP8, DYRK3, EDN1, EGR1, EGR2, EGR3,
EIF1, ELF3, EPHA2, ERRFI1, FAM53C, FILIP1L, FOS, FOSB, FOSL1, FOSL2, GADD45B, GDF15, GEM, GPR132, GPR183, GTF2IP20, H3-3B, HBA1, HBA2, HBB, HBEGF, HELQ, HES1, HSD17B7P2, HSP90AA1,
HSP90AB1, HSPA1A, HSPA1B, HSPA8, HSPH1, ICAM1, ICAM4, IER2, IER3, IER5, IFRD1, IGFBP1, IL6, ING1, IQCC, IRF1, ITPRIP, JMJD6, JUN, JUNB, JUND, KANSL2, KDM2A, KLF10, KLF2,
KLF4, KLF6, LDLR, LETM2, LRP5L, MAFF, MAP1LC3B, MAP3K8, MCL1, MIDN, MIS12, MPZL3, MXD1, MYADM, MYC, NCOA7, NEDD9, NFIL3, NFKBIA, NFKBIZ, NR0B2, NR1D1, NR4A1, NR4A2, NR4A3,
NRBF2, NUAK2, ODC1, OSER1, OSR2, OVOL1, PELI1, PER1, PHLDA1, PIGA, PIM1, PIM3, PLK2, PLK3, PMAIP1, PNRC1, PPP1R15A, PPP1R15B, PPP1R3B, PRR3, PTP4A1, R3HCC1L, RASD1, RASGEF1B, RASSF1,
RBMXL1, RGS1, RGS16, RGS2, RHOB, RIPK2, RIPK4, RND1, RND3, RP11-467J12.4, RP11-697N18.3, RPL22L1, RRAD, RSRC2, SAT1, SDE2, SELE, SERPINE1, SERTAD1, SERTAD3, SGK1, SIAH2, SLC20A1, SLC25A25, SLC2A3,
SNAI1, SOCS3, SOX9, SRSF3, SRSF7, TAF1D, TCIM, TDG, TENT5A, TGIF1, THBD, TIPARP, TMEM238L, TMEM39A, TNF, TNFAIP3, TNFRSF10D, TOB1, TOB2, TOE1, TRA2B, TRAF4, TRAF6, TRAPPC2B, TRIB1,
TRIM39, TRMT10B, TSC22D1, TSC22D3, UBC, UIMC1, USPL1, WEE1, YOD1, YPEL5, ZBTB2, ZC3H12A, ZFAND5, ZFP36, ZFP36L1, ZFP36L2, ZMYM5, ZNF165, ZNF3, ZNF394, ZNF487, ZNF625-ZNF20, ZNF669, ZNF701, ZSCAN12P1

Down-regulated or lower (250):
FCN1, TCEAL8, DAG1, NPTN, SEPHS1, RP11-756A22.7, LRP6, KBTBD6, FRY, SAMHD1, ZNF624, GIMAP6, GNG2, SUMO2, DUSP19, PEAK1, PIN4, ATPSCKMT, ZRANB2, GJA5, SNX13, RPSAP21, TRAM1L1, COL4A3, TMEM267,
CDC50A, TSPAN7, DLG1, SLC23A2, COX16, RNF220, PDIK1L, NDUFB3, SULF1, MTRES1, ARID1B, CCDC121, EIF4E, DNAJC10, SH3BGRL, PHACTR2, REST, MTREX, GOLIM4, MAPK1, ITGB5, GIMAP4, ROBO2, TMEM107, ZNF148,
ARPC5, LRP11, H3-3A, USP46, TRIM56, IFT70A, SAP30L, HOXD8, MFSD6, GIMAP2, B3GALT2, CLDN8, STAT5B, ST6GALNAC3, GDE1, SH3BGRL2, CLCN3, NALCN, SPTBN1, JRK, LRRC2, GNPTAB, ASB8, TIPE2, TMC5,
ZFP14, PLS3, FBXO11, PTPN11, SEC16A, SYNJ2BP-COX16, CENPBD1P, RPA1, SMIM30, HOXA10, TIMM21, KMT5B, CTNNB1, GJA3, NDN, C3orf70, ST3GAL6, NIPSNAP3A, FANCF, NSRP1P1, MSRB3, PTPRG, TSPAN2, PCMTD2, ARHGDIB,
TMSB4X, SPTBN2, ZMYND11, FAM171A1, SCAND3, RAB2A, ERLEC1, RAG1, PIGM, UBE2K, UBE3A, PGAP4, UTP14C, TMEM203, PCDHA10, TMEM168, ZNF772, H2AZ2, FZD7, ARHGAP28, GIMAP7, PGBD4, MAGEH1, PEX2, RPL7L1,
GEMIN6, NBEA, SRGAP2B, JRKL, UNC50, ZHX1, SKA2, ABCE1, USP33, RBBP7, PDPK1, ALKBH4, CMTM4, ICE1, GPX8, ZNF22, RTF1, APPL1, PCNA, TLR3, ITM2A, CRIM1, PTGR3, CUL3, PODXL,
EMCN, SOX12, ATP11C, LNPK, CCBE1, POLR2B, FBXO9, MRFAP1L1, LNPEP, GNG11, MYCT1, MTDH, SLC9D1, RAET1E, TMEM150C, COG6, MAGEF1, TRIM52, GALC, KBTBD7, MGAT5, FAM120A, GPR18, DSG2, FLRT2,
SPP2, TMEM181, CDKN2C, BBS10, GMFG, PA2G4P4, ZMIZ1, RALGAPA2, CRYGS, MSI2, RAB22A, CDC42BPB, SOS2, HDAC1, AGAP1, SRGAP2C, SLC44A1, MSL3B, MEGF9, TASOR, C2orf68, UNC13B, RBM12B, NHLRC2, C8orf44,
COX18, KLHL36, MED4, CNOT7, ATMIN, PPFIA1, EDEM3, GIMAP1, ZMAT3, PAM, PUM2, KLHL42, PRKAR2A, ZBED8, IARS2, S100A12, TNNI1, KIF5B, LYZ, SOX18, ETNK1, BMPR2, CNTN1, PREPL, HTR7P1,
QNG1, ZBED1, CLEC14A, TM9SF2, EID1, PARS2, CUL5, LIX1L, SEMA5A, HOXA7, CR1, HOXC8, ARB2A, NAP1L2, HOXC9, BRD7, SACM1L, FSIP2, ZNF12, B4GAT1, SEL1L, RAB14, FAM217B, SPARC, KRABD2

Study: GSE126805
